Gene list: A549 PIRARUBICIN 1ΜM 24H
Species: Homo sapiens
Database: Enrichr library Sciplex Drug Perturbation Signatures 2025
Set type: genes differentially expressed after treatment with a drug or compound
Resource: https://jaspar.elixir.no/

Up-regulated or higher (500):
SLC3A2, MDM2, ASTN2, NUCKS1, CHKA, CHD4, ACBD6, ELF3, ASCC1, NSD1, TMEM245, ZFAND3, UBE3C, RBFOX3, ALPK2, CSNK1A1, PSME4, SLC9D1, MAN1A2, ABHD2, TAOK3, FDXR, NSA2, CEMIP2, SLC7A5,
DHX15, ARHGAP18, IP6K2, BCL2L1, CMIP, AKAP13, OPN3, KRT8, SLC7A11, CDK12, CDC50A, FCHO2, PGRMC2, ARPC3, SNX9, USP9X, ETV6, PTGR1, VTA1, POLR2L, KDM2A, DNM1L, ZBTB5, INTS6, LURAP1L,
RILPL1, MPHOSPH10, SMAD3, MGRN1, PDIA6, H3-3B, TM7SF3, ITGA3, PDK4, IGF2BP1, NFAT5, MORC4, ARMH1, PTPRJ, EVC, PACSIN2, EVA1C, CSNK1G1, SLC2A3, TMEM184B, AHNAK2, BAX, MYH14, THSD4, MARCKS,
ANKRD11, CTNNA3, WDR59, COX4I1, ABCC2, PCNX2, MAP3K13, FDPS, MBTPS1, SEC14L1, ALDH3A1, SBF2, FSTL3, B4GALT5, ATP6V1A, MPRIP, PPP4R3B, CNKSR2, ABTB3, FBXO22, MBOAT2, DTNBP1, HECW1, SEMA3C, NSMCE2,
RNF216, LLGL2, MFGE8, PLCXD2, ARHGAP29, FGGY, PCDHB16, TYW1B, MARK3, CYB5B, SLC35G1, TNFRSF21, UBASH3B, RSU1, BCAS3, ALCAM, PPFIBP1, SLC25A26, TXNRD1, CSTPP1, PTMS, CCND1, HEATR1, IMMP2L, PMM2,
SFTPA2, UVRAG, PRAG1, PRR14L, P3H2, HSPG2, DNAAF9, PPM1D, KMT2E, CAPN2, CYFIP2, SLC23A1, MYOF, DENND3, PDE4D, FXR1, NUDT5, ATXN7L1, RSL1D1, MVP, SMG7, EXT1, PPME1, PSPH, SYT1,
GABRB3, ATP1A4, PPP4R3A, SCAF8, SSH2, CYP4F3, HSPA9, KAT6B, RPL18, RNF215, COX10, LGSN, LACTB2, NAV3, ILF2, PRKCA, WWC3, EDN1, UBR4, PALD1, ATP6AP1, RPL28, TEAD1, NUCB2, RSPO3,
PLD5, TFPI2, SELENOI, ERN1, EGFR, ZC3H3, PRSS23, MAP3K1, MYH10, AVL9, SIK3, CPNE4, GTF3C1, EPB41, GSK3B, INPP5B, MAP4K4, ZSWIM6, APTX, BASP1, GDI2, FCHSD2, RPLP2, ITFG1, YES1,
ITPR2, CLINT1, LAMA4, RBMS1, CLEC16A, PTPN14, COX6B1, GPR39, PREPL, MACF1, ABCC1, RPS19, TP53BP1, CDC73, ANKRD33B, PAPPA, SIL1, JARID2, JUP, SLC45A4, ITGB5, POLR3A, M6PR, COL18A1, KDM3B,
ATP6V0A1, CDC37, EXOC4, CST1, GPATCH2, CHD9, EPDR1, ERP44, GPC6, NCKAP5, GOLPH3L, DOCK1, VPS13D, GTF2F1, ITM2B, TSG101, EIF4G3, RNF213, PLCD3, CNNM1, CCND3, MAP3K8, PTEN, RAB10, ACACA,
DDB2, SOCS5, KYAT1, PRKCI, ABI2, HNF1A, RPLP1, MZF1, PARD3, EBF1, PCCB, VEZT, AKR1A1, CUL3, MYEOV, NRIP1, SRGAP1, OPA3, PCM1, TGOLN2, NRCAM, TASOR2, CST3, NT5C2, TIGAR,
HDAC8, BPTF, SMG6, BICC1, GPATCH8, TRAM1, C2CD3, UBE2E2, MAP7, DCUN1D1, UBE2H, ZSWIM8, C5, CAMK2D, DHCR24, SREBF2, PALLD, MAPKAP1, ENAH, NUAK2, MICU1, MAML3, MAST4, MAP1B, NUDCD3,
MAP2K4, NPLOC4, RUFY2, GALNT10, LAMB1, SMYD3, HSD17B14, THAP8, RDH11, SUGP2, TTC8, WNK1, TNFAIP2, ERC2, DENND5B, EDC3, TRIP12, AHNAK, SRGAP2, RPS16, FBXW8, AK8, COL4A5, NUP153, SLC39A11,
TTC7A, IRF2BPL, PPM1A, SLMAP, RPL22L1, NCOA3, TBC1D5, ACLY, FBXO16, ARL15, RASSF3, PITRM1, PHLDB3, GOPC, ZMYND8, USP40, CASK, RPL31, ACTN1, GHITM, TNFAIP8, RBCK1, EREG, RRBP1, UBE2G2,
PPP1R7, SGCD, KIF3C, SPECC1, PTPRU, WDR73, FAM135A, ASL, VWA8, LMO7, CALR, HMGN3, RORA, CDPF1, SCD, SYNRG, REST, SAMD5, RERE, SLX4IP, MRTFA, MGST3, TMEM267, TUBB4B, EXOC6B,
PTPRM, MEF2A, KDM4B, NRAS, GGT7, ASXL2, TMEM184A, S100A10, PIGT, ZDHHC24, LITAF, PDE7B, GRB2, KCTD13, SUPT3H, GAN, NHS, LARP4, FASN, ZNF326, MPG, SLC35F3, CSGALNACT1, ITPRIPL2, KGD4,
PPP2R5C, CREB3L2, PPM1H, RPS27L, HERC4, WWC1, RBM47, GXYLT1, TRMU, GRK3, ZNF592, SEPTIN9, CTSS, CELSR1, ELOB, ACTN4, CKAP4, CSNK1G2, DENND1A, SPG11, PFKL, MSI2, IVD, PPP6R1, NXN,
PDE4B, ABTB2, TMOD3, FBN2, TTBK2, PIGN, RGS20, ZEB1, TFDP2, DIDO1, INPP4B, MEGF9, INSL4, UTP20, ANXA8L1, JOSD2, PCSK5, MAP4K5, MYO10, WAC, RPS12, WDR72, ASCC3, GCNT2, PRKAA1,
SERTAD2, ATP2A2, ATXN10, TRAPPC9, TNS3, YLPM1, TMEM120B, CACUL1, PDE3A, UQCRC2, PTBP3, TMCC1, IDH1, LAMC1, LAMA5, DSC3, DENND11, ZNF217, EIF3H, PDXK, PRICKLE1, NDUFAF5, MAP3K21, SH3KBP1, TSKU,
STAT1, TGFB2, TJP3, LIMD1, FNBP4, FOCAD, STEAP2, CPEB4, SIPA1L3, AGAP1, AKR1C2, CUX1, CHORDC1, GRAMD1A, VPS53, SMAD5, WWTR1, DSPP, LAPTM4B, RPS7, CYBA, MON2, CAPNS1, FAM222B, SKAP2

Down-regulated or lower (500):
AARS1, ABCC3, ABCC4, ACTG1, ADAMTS10, ADNP, AFF1, AGR2, AHI1, AKR1B10, AKR1C3, AKT3, ALDH1A1, ALDH2, ANAPC11, ANAPC5, ANK3, ANKAR, ANKRD17, ANKRD44, ANP32B, AOPEP, AP1G1, APBB2, APIP,
APP, APPBP2, APPL2, ARHGAP11B, ARHGAP17, ARHGAP26, ARHGAP5, ARID4B, ARIH1, ASPH, ATAD2, ATAD5, ATE1, ATP11B, ATP1B1, ATP2B1, ATRX, ATXN2, AUTS2, BAG1, BAZ1B, BAZ2B, BBX, BHLHE40, BIRC6,
BMPR1B, BRCA1, BRIP1, CACNA1D, CALM1, CALU, CAMK2N1, CARMIL1, CCDC91, CCT4, CDC27, CDH2, CDR2, CEACAM6, CENPE, CENPF, CENPK, CENPP, CEP112, CEP89, CERS6, CHD1, CHN1, CHST11, CKAP5,
CLASP1, CLASP2, CLDN2, CLIP2, CNOT10, CNTN1, CNTNAP3B, COMMD1, COX8A, CP, CPLX2, CPT1A, CRIM1, CSDE1, CXADR, CYP24A1, CYRIB, CYSTM1, DAG1, DAND5, DAPK1, DARS1, DCAF6, DCAF7, DCBLD2,
DCP1A, DDX46, DEGS1, DHDDS, DHRS3, DIAPH2, DIAPH3, DIS3L2, DLG5, DNAJB6, DNAJC22, DNAJC5, DNPEP, DOCK10, DOCK5, DSTN, DYNC2I1, EGLN1, EHBP1, EIF2AK1, EIF2AK2, ELF2, ELL2, EML4, EMP2,
ENO1, ENOSF1, ENOX2, EPS8, ERCC6L2, ETF1, ETNK1, FAF1, FAF2, FAM168B, FANCA, FANCC, FARS2, FBXL17, FBXO11, FBXW11, FCGBP, FEZ2, FGA, FGB, FGG, FIGN, FKBP5, FLNA, FLNB,
FLVCR1, FN1, FOSL1, FOXJ3, FOXP1, FTH1, FTL, GALM, GAPDH, GARRE1, GATAD2B, GBE1, GCLC, GDNF, GEN1, GFPT1, GGNBP2, GJD3, GLG1, GMDS, GMPS, GNB5, GPCPD1, GPRC5A, GPRIN3,
GRAMD1B, GSR, GSTCD, H2AZ2, HDGF, HDLBP, HERC2, HIF1A, HIP1, HIPK2, HJURP, HLCS, HNRNPU, HNRNPUL1, HP1BP3, HSP90B1, HSPA8, HUWE1, IBTK, IFT52, IGF1R, IGF2BP2, IGF2BP3, IGFBP3, IGFBP4,
INO80, IPO9, IQGAP1, IRS2, ITGB1, JMJD1C, KCNT2, KIF18B, KIF1B, KIF2A, KMT2A, KNL1, KPNA3, KPNB1, KRT81, LARP1B, LARS1, LDHA, LGALS12, LNX1, LONP2, LPGAT1, LPP, LRBA, LRMDA,
LRP12, LRP6, LRPPRC, LRRFIP1, LRRFIP2, LYPLA1, MACROD2, MAP3K20, MCM4, MCM8, MCU, MGA, MGLL, MIS18BP1, MKI67, MKLN1, MLLT3, MORF4L2, MRPS34, MSH3, MSH6, MTREX, MTUS1, MUC5AC, MUC5B,
MUSK, MYADM, MYLK, MYO19, MYO1D, MYO9A, NAA25, NAALADL2, NAP1L1, NAP1L4, NASP, NCAPD2, NCAPG2, NCOA7, NEDD4, NETO2, NFATC2IP, NFIA, NFIB, NINL, NIPBL, NLN, NMT1, NQO1, NR4A1,
NR4A2, NRBP1, NRG1, NRP1, NSRP1, NT5C3A, NUMB, NUP210, NUSAP1, NVL, OLA1, OPHN1, OXSR1, P4HA1, P4HB, PA2G4, PABPC1, PAFAH1B2, PAIP2, PCDH9, PCED1B, PCNX4, PDE10A, PDE8A, PDLIM5,
PDS5A, PDXDC1, PGK1, PHGDH, PHIP, PIGL, PKM, PLA2G4A, PLAUR, PLCB4, PLD3, PLEC, PLEKHH2, PLIN4, PLPP1, PM20D1, PMEPA1, POLA1, POLK, POLR2A, PON2, POTEF, PPCDC, PPFIA1, PPHLN1,
PPP1R13B, PPP1R9A, PPP2R2A, PPP2R5E, PPP3CA, PRC1, PRKD3, PRKDC, PRPF40A, PSD3, PSMA3, PTCD3, PTGES2, PTGES3, PTGS2, PTPN11, PTPN12, PTPN3, PTPRA, PTPRK, PUM2, QRICH1, QTMAN, RAB3GAP2, RABGAP1L,
RAD21, RAD51B, RAI1, RALGAPA1, RANBP17, RAP1B, RAPH1, RBM3, RBM39, RBM6, REEP5, REV1, RHBDD1, RHEB, RHOBTB1, RHOF, RHPN2, RNASE1, RNASE12, RNASEH1, RNF130, RNF19A, RPL23A, RPL37, RPL4,
RPN2, RPS2, RPS6KA3, RREB1, RTN4, RUFY1, RUSC2, SBNO1, SEC11A, SEL1L3, SEPTIN6, SERINC5, SERPINE1, SETBP1, SETD2, SETD5, SH2D4A, SH3D19, SKIL, SLA2, SLC12A2, SLC22A3, SLC25A13, SLC25A2, SLC25A21,
SLC30A5, SLC38A10, SLC38A2, SLF2, SMARCC2, SMC1A, SMC4, SMC6, SMOC1, SMURF1, SNRPB, SOAT1, SPIDR, SPINT2, SPIRE1, SPPL2A, SPRED2, SQSTM1, SRFBP1, SRSF4, ST3GAL2, ST3GAL3, ST6GAL2, STK24, SUMO2,
SVIL, SYNE2, TACC2, TAGLN2, TANC2, TAOK1, TBC1D8, TBCD, TBK1, TBL1X, TBL1XR1, TDG, TESC, TFPI, TGFB1, TGFBR2, THRAP3, THSD7A, TLK1, TM4SF20, TNRC6A, TOM1L1, TOM1L2, TOP2A, TPM3,
TPM4, TPR, TPX2, TRA2B, TRIM28, TSC22D1, TTC19, TTC3, TTC6, TUBB, TUBD1, TXN2, UACA, UBA2, UBAP2, UBE2D2, UBE2E1, UBE2K, UBE2Z, UBE3A, UBTD2, UGDH, UIMC1, UNC13B, URI1,
USP36, USP8, UTP18, VIM, VPS13B, VPS54, VRK2, WDFY2, WDR20, WDR62, WWOX, WWP1, XPO1, XRN2, YWHAZ, ZBTB20, ZC3HAV1, ZFAND6, ZFC3H1, ZFHX3, ZMYM2, ZNF207, ZNF609, ZNRF1, ZRANB3
